Set: K562_Obatoclax Mesylate_100nM_24h
Species: Homo sapiens
Database: Harmonizome dataset Sci-Plex Drug Perturbation Signatures
Description: Obatoclax Mesylate 100nM perturbation in K562 cell line at 24h timepoint (Sci-Plex)
Set type: drug perturbation
Association: gene-drug perturbation associations by differential expression of gene following drug perturbation
Measurement: gene expression by RNA-seq

Increased expression (500):
MUSK, FTL, RPL32, LOC112694756, PICALM, SLC2A3, STXBP5, HBG1, AARS1, USP6NL, RPS3, RPS6, PRKAR2A, P4HA1, RBM15, NSMCE2, DNAJC1, GOLGA2, CALR, SLC38A1, PIGL, NPEPPS, ABCC4, TBL1X, ERC1,
RPLP1, SLC6A8, PDIA3, PPIB, NEMF, LDHA, MTHFD1L, TLN1, VIM, TMEM131, ACSM3, RERE, USP34, ZBTB20, TFRC, ANAPC5, NUDT3, ATP2A3, H2AC6, COP1, CAPZB, RNF216, INSIG1, TMBIM6, PDPR,
PABPC1, RPS9, SFMBT2, COX5B, MAP1B, IMMP2L, RAB11FIP1, RAB3GAP1, PPP1R9B, KIAA1958, ZZZ3, HSPD1, IARS1, AKR1B10, SORCS1, UBE2D3, ACTG1, ADNP, NDUFB9, HNRNPD, MARCHF6, RBM39, KANSL1, XRCC5, VOPP1,
ARID1A, AFDN, TEC, ALG8, FLNA, RPL14, SCFD2, CDKAL1, ENO1, HIC2, SOS1, CREB3L2, PHIP, HDLBP, RPS2, PKM, WARS1, FER, PPP2R5C, TGFBR1, CALU, LIMS1, PRKD2, YWHAZ, RUNX1,
UBE3C, RFX7, SEPTIN6, TXNDC11, TUBA1B, CMIP, ZNF431, NOM1, PMM2, ZCCHC7, EIF3I, CBX5, DSG2, CD53, RPL31, GOLGA4, E2F3, MAP4K5, PFKFB4, ANP32B, ACYP2, HM13, HSP90AA1, CUX1, PPFIA1,
PTP4A2, TMEM165, CLNS1A, LNPEP, DENND5A, RESF1, CDC45, RRM1, VDAC2, PRELID2, PPP2CB, TMEM192, SMG5, SCAF11, SFTPA2, EXOC4, STRBP, FAU, PPP1R12B, SNX29, HEPH, TAGLN2, GABRG3, RPL8, CMBL,
P2RX1, RPL23A, FNDC3B, ZNF207, PHF20, RPS8, SERPINB6, ASCC1, EPRS1, IRF3, KIF13B, SNRNP200, HEATR1, PTBP3, SSR3, COX7C, SUSD1, MED13, CLIC4, FBXO34, LPGAT1, TMEM267, ATL3, H3-3B, RAPGEF2,
IGF2BP3, KMT2E, CHD4, LRP8, ADCY8, FBXL20, SSR2, COLGALT1, FNIP2, USP49, PACS1, PCM1, MACC1, RPS23, CADM2, OSBPL8, SLC1A5, ACAP2, RELN, RAB27A, SQLE, RNGTT, RPL15, RPS5, ZNF146,
EPHB4, XPO1, PTK2, ANTXR2, NUP62, ARPP19, SLCO2B1, GRID1, POU2F1, LMNA, LONP2, PRKRA, YDJC, DDX17, LRIG2, CST3, PKP4, STAT3, NCAM2, SPATS2, ITGA5, TSEN2, TAOK1, LEPROT, UBC,
RPS16, PTPN1, LYPLA1, SBNO1, RAB10, EZR, ZNF562, RB1CC1, MYH9, RPL19, NCAPD3, ISG20L2, YWHAH, SERTAD2, TET3, EMP3, PJA2, SREK1, PRRC2C, VPS72, RPN1, MEGF8, NSMAF, RPL10A, SLC5A3,
INPP5B, RPL3, SPPL2A, SLC23A1, GOLM2, KIAA0513, C9orf78, RNF24, KDELR2, SNX14, IER2, RPL36A, WIPF3, KLHDC10, CANX, TTC27, ASXL2, CDK6, GNPDA1, LRP12, CEP128, ANKLE2, CD320, HAUS2, NACC1,
SORBS1, PSMD5, TAOK3, NECTIN2, ASCC3, TMCO1, EPHB6, STK40, AGO2, RPL5, DESI2, MICALL2, ZMYM2, NT5DC3, RFX3, PTPN2, SLK, EIF2S1, NR2C2, UBN2, MINK1, GMPR, MBTD1, ORAI2, CPSF6,
EIF4G1, GPAT3, NR6A1, AFMID, QSER1, DMD, SNF8, ARHGAP18, SLC25A37, SYPL1, CMTM4, CTSB, NAA15, FUBP3, SSH2, SRRM1, APTX, EIF4E, SIK2, CWC27, EIF3B, PFN1, BLTP2, FBH1, ARHGAP6,
MEF2A, CREB5, MICAL3, AKR1A1, MSI2, XRRA1, TACC1, ATAD2, HNRNPA2B1, RBBP6, SLC8B1, NDUFS4, KDM4C, MYO1E, CPQ, RPL13A, RBM26, FLOT1, ATP6V0A1, WAPL, RBM10, STX8, MOB1B, SPATS2L, RINT1,
DHX9, SPPL3, SLC25A21, MBTPS1, LONP1, MEGF9, CNTN5, FADS2, GIT2, HDAC7, CD47, PLIN4, TFR2, BRIP1, NUP188, BTAF1, N4BP2L2, ACD, PCMT1, SMARCA4, EXOC3L2, BAZ1B, RSRP1, SENP5, SLC7A11,
ACSBG1, ZNF623, ARRDC3, STEAP1B, KDM1A, COPG2, GSPT1, RBM28, RPN2, COQ8B, LSR, MGAT5, ADGRL1, CREB1, OCIAD1, MEIS1, TUBB4B, TMEM181, CPED1, AGFG1, ATL2, PHC3, RPL11, RABL6, RTN3,
TGFBRAP1, FAM178B, U2SURP, LTAP1, OGA, VPS35, SCMH1, HNRNPR, TMX1, GATAD1, DYM, OAZ1, RPS6KC1, IGF2BP1, PSMC5, BAIAP2L1, NCK1, BSG, H1-10, MCM4, PARP4, RTTN, H2AZ2, HUWE1, MTREX,
TMEM59, ADD2, UBXN11, CDCP1, CD81, BRCA1, SUMO2, POLE, SLC12A2, ANKFY1, RNF213, BAZ2B, NVL, RAI14, EDF1, PREX1, HECTD3, TXNIP, MACROD1, LYRM7, CR1L, NDUFB2, DDRGK1, YIPF5, SUPT16H,
BLVRB, WDFY2, RALGAPA1, BTBD1, NF1, TSC22D4, SMARCC2, DHCR24, PTMS, KIDINS220, NUP210, ETF1, DFFA, CDR2, LDLRAP1, SKA2, GPC5, BTN3A3, SLC4A2, ERICH1, CAP1, NAE1, AGTPBP1, CEP162, ARIH1,
AKAP9, GPR158, UBE2E1, SNX6, UQCRQ, ERAP1, ITGB1, GATA1, RPS21, PACSIN2, GBA2, CCNI, NFE2L1, NUP214, SQSTM1, IMMP1L, LSM8, COLGALT2, ATP6AP2, FAM241A, SNRPA, NETO2, BLZF1, ATG5, DCTD

Decreased expression (500):
ABL1, JMJD1C, FBXL13, PCDH9, UBE2L3, NFATC3, ARID4B, GFPT1, GSE1, NFIA, ARL15, HIP1, SETD2, HP1BP3, SETD5, TNKS, PPP1R12A, SRPK2, KDM2A, AGO3, GATAD2B, ZFPM2, MEIS2, CNKSR3, MAN1A1,
NSD1, MAP4, ANKRD17, RNASE3, TNIK, TSC22D2, RTN4, TNRC6B, BRAF, NMU, NUMB, RPL30, KIF2C, VCL, REV3L, NUP153, HS2ST1, DNAJC5, SMARCC1, CCDC88A, AHCTF1, PHACTR4, HERC1, MBD5, LRBA,
DNM2, UGGT2, KIF14, KLHL22, USP15, RPL28, MYCBP2, DCAF10, MKLN1, CNOT4, GDNF, MYO9B, SRBD1, LYRM4, IGF2BP2, TOP2A, PTPN12, TRPM7, POLK, TRIM33, ASH1L, SRSF4, GALNT15, GNB1, PROC,
TPST2, RHEB, PPM1B, UBTF, CERS6, SPTBN1, ZNF609, UBE2R2, KHDRBS1, CAB39, TRRAP, SLC20A2, STAG2, GPBP1, CREBBP, CENPF, KIF2A, ANLN, CTNNA1, DSCAM, TIAM2, UBR1, KDM5B, PLEC, RHBDD2,
HELZ, ELOVL6, AK1, KDM3B, TRA2A, RNF217, JARID2, TRIM24, PSME4, ZNF326, NUP98, ELP4, SEMA3A, MARCHF3, PUM2, TAX1BP1, LYN, PPARD, TTC28, PSMD14, SSBP3, DIP2A, MRPS27, SND1, CD2AP,
ST6GAL1, CDC14A, POLR1B, SUPT3H, NFATC2IP, KIF20B, RAB21, NCOR1, EEF1D, PDSS1, ECPAS, TYW1, FLNB, XIAP, TRAPPC10, SLTM, XXYLT1, MCM9, LMBR1, DYNC1LI2, USP9X, L2HGDH, SON, TCF12, ADCY7,
ATP5F1B, NLN, CCAR1, ASXL1, GOT2, NRDC, PLCD1, NR3C1, RTF1, ACTR3, TAF15, FRYL, PCSK7, EIF4G3, NR2C1, PTPN7, MYO3B, SERGEF, ATG10, MFSD11, HERC4, UBE2D2, CENPK, HMBOX1, PPARGC1B,
HSPA5, TENT2, MCM7, TRAK1, MAP7, KIF4A, GPHN, CENPE, TRIM56, CDC73, MCPH1, INO80, ZYG11A, MAST2, MTPN, ARHGAP24, KAT6B, CDK8, MAP3K20, KATNBL1, ACTN1, SYNJ2, PKD1, CFDP1, RCOR1,
MTCH2, MORF4L2, VPS13D, MTCL2, AGPAT3, RABGAP1L, ADD3, SLC39A11, PKN2, TBCE, MCU, JAK2, SIPA1L3, VAC14, WDR70, ILRUN, DIP2B, UBXN7, EIF3H, ECD, KHDC4, MTMR3, TMEM50A, SMYD3, AURKA,
DMTF1, SFXN1, TRPS1, UBA6, CABIN1, SKIC3, LRRFIP1, SEPTIN9, SNX8, TAF2, GDPD1, SARS2, PLD3, CEP350, XRCC4, SDHAF3, UBE3D, GON4L, POM121C, MDN1, PUS7, EPS15, RC3H1, SREBF2, SP3,
CPEB3, GRB2, EIF3J, GGT7, USP32, DDX3X, WDR33, PHTF2, FAM13B, NEB, PHF19, YTHDF2, DHX15, ANKRD28, LRRC41, MYO6, ACO2, KPNB1, RDX, CEP85L, TOMM20, ASH2L, MTMR12, STRIP2, LARP1,
AFF1, ST3GAL2, RBBP4, TRAPPC8, EMP2, ESRRB, CPEB1, DPP8, PELI1, EARS2, TENM1, RPS20, ERBIN, GALNT2, CFAP97, COPA, IL40, RSF1, OGDH, CDIN1, SRSF7, HMGCS1, ST8SIA6, PCDHB16, CHLSN,
G3BP1, SIPA1L1, TASOR2, STAMBP, DENND4A, PUM3, HSDL2, SS18, ZRANB3, RNF138, SSB, GYS1, UPF3B, IQGAP1, ZNF148, PHF12, PSMD11, NCBP1, PLA2G12A, DNASE1, EGLN1, UBE2G1, BCAT1, SEMA4B, INPP4A,
CAPZA1, PCDHB11, GALK2, AK3, BAZ1A, NR2F2, PAFAH1B1, HOMER1, PIK3C2A, RIC1, ITGB3BP, SLC25A42, COPS2, EYA3, TWSG1, ARMH3, PHACTR1, ARHGEF3, SEC24B, SLC25A25, RNF169, CHD9, PRC1, SORT1, SRPK1,
EIF3E, NFX1, SDCCAG8, ATXN7L1, NEDD4L, TYK2, ACBD3, WWP2, ARHGAP17, PBRM1, ACTN4, CPSF2, CUL2, R3HDM2, ERI3, ECHDC1, SRRM2, CDCA8, TTL, SCAF4, WAC, CDK12, KIAA0232, MPP2, LATS1,
CCT2, PDCD10, CDCA2, GAPDH, ESR1, UTRN, SLX4IP, DNAJC21, CRPPA, DHDDS, TENT4B, SDAD1, PIGM, UBR5, SPC25, PIAS2, ASPM, ATP6V0A2, DNAH14, TET1, SFPQ, RPRD1A, P3H1, FXN, KIF11,
TUFM, POT1, RMND5B, AMPD3, LCOR, RAB27B, ANAPC16, FANCI, ABHD2, RPL22, ATAD5, AKAP11, PTDSS2, CHST12, SHARPIN, SCN9A, PIEZO1, ARHGAP11B, DHX37, ASAP1, BTRC, SAE1, COG8, SCYL2, ZCCHC14,
FCHO2, DNAJB6, USP25, ST3GAL3, ORC4, SP100, GSTCD, TMEM50B, HBS1L, TMEM167A, CORO2A, LARP4B, KRT19, SHPRH, SLC9A1, SH2B3, SPIRE1, FANCL, KDM6A, BZW2, GSR, CLASRP, MAN1A2, ABCC1, SAMD4B,
JAK1, NGLY1, SLC35D4, CELF1, EIF1AX, UBA52, ARHGAP11A, TBL1XR1, GPSM2, CHD8, TTC19, PSEN1, SLC44A5, FAM117B, TXNRD1, PPP4R3B, RBM20, FBXO11, HECTD4, TTC7A, UROD, ZCCHC17, UNKL, GRAMD1A, GNGT1,
FAM222B, SNRNP70, TFAM, SEC31A, KATNA1, FAM13A, DLG1, RSRC1, IL6ST, FBXW11, FZR1, MAPRE2, AP2S1, RSBN1L, MINDY3, UTP18, ZDHHC20, SAFB, ZMYND8, LDAH, TRNT1, CCSER2, DDX42, IPPK, SERF2
